Set: Ivermectin_NCI-H23
Species: Homo sapiens
Database: Harmonizome dataset Tahoe Therapeutics Tahoe 100M Perturbation Atlas
Description: Ivermectin perturbation in NCI-H23 cell line (Tahoe Therapeutics)
Set type: drug perturbation
Association: gene-drug perturbation associations by differential expression of gene following drug perturbation
Measurement: gene expression by RNA-seq

Increased expression (100):
- TXNRD1 (thioredoxin reductase 1)
- KPNA4 (karyopherin subunit alpha 4)
- SLC2A3 (solute carrier family 2 member 3)
- PABPC1 (poly(A) binding protein cytoplasmic 1)
- TRIO (trio Rho guanine nucleotide exchange factor)
- ERRFI1 (ERBB receptor feedback inhibitor 1)
- KDM2A (lysine demethylase 2A)
- TPM3 (tropomyosin 3)
- TFPI2 (tissue factor pathway inhibitor 2)
- POTEF (POTE ankyrin domain family member F)
- MARCHF4 (membrane associated ring-CH-type finger 4)
- GRAMD1B (GRAM domain containing 1B)
- IGF2BP3 (insulin like growth factor 2 mRNA binding protein 3)
- PHLDA1 (pleckstrin homology like domain family A member 1)
- PHIP (PHIP subunit of CUL4-Ring ligase complex)
- GATAD2B (GATA zinc finger domain containing 2B)
- PKM (pyruvate kinase M1/2)
- PCBP2 (poly(rC) binding protein 2)
- EEF2 (eukaryotic translation elongation factor 2)
- RTN4 (reticulon 4)
- POLR2A (RNA polymerase II subunit A)
- HSP90AB1 (heat shock protein 90 alpha family class B member 1)
- CSDE1 (cold shock domain containing E1)
- MSN (moesin)
- XPO1 (exportin 1)
- SHC1 (SHC adaptor protein 1)
- CCNL1 (cyclin L1)
- PTK2 (protein tyrosine kinase 2)
- EGR1 (early growth response 1)
- NOTCH2 (notch receptor 2)
- SMAD3 (SMAD family member 3)
- WNK1 (WNK lysine deficient protein kinase 1)
- MYH9 (myosin heavy chain 9)
- MED13L (mediator complex subunit 13L)
- KTN1 (kinectin 1)
- MMP12 (matrix metallopeptidase 12)
- PPME1 (protein phosphatase methylesterase 1)
- SRPK2 (SRSF protein kinase 2)
- SFPQ (splicing factor proline and glutamine rich)
- BRD2 (bromodomain containing 2)
- RASAL2 (RAS protein activator like 2)
- KMT2D (lysine methyltransferase 2D)
- ZNF638 (zinc finger protein 638)
- ATP11A (ATPase phospholipid transporting 11A)
- ANKRD36 (ankyrin repeat domain 36)
- PCNX1 (pecanex 1)
- KMT2C (lysine methyltransferase 2C)
- ERC1 (ELKS/RAB6-interacting/CAST family member 1)
- LATS2 (large tumor suppressor kinase 2)
- YAP1 (Yes1 associated transcriptional regulator)
- NCAPD2 (non-SMC condensin I complex subunit D2)
- JMJD1C (jumonji domain containing 1C)
- ZFAND3 (zinc finger AN1-type containing 3)
- LRPPRC (leucine rich pentatricopeptide repeat containing)
- ARID2 (AT-rich interaction domain 2)
- SNRNP200 (small nuclear ribonucleoprotein U5 subunit 200)
- NUP153 (nucleoporin 153)
- PRKDC (protein kinase, DNA-activated, catalytic subunit)
- SIPA1L1 (signal induced proliferation associated 1 like 1)
- MKI67 (marker of proliferation Ki-67)
- USP34 (ubiquitin specific peptidase 34)
- CMSS1 (cms1 ribosomal small subunit homolog)
- SPAG9 (sperm associated antigen 9)
- ANXA5 (annexin A5)
- MEF2D (myocyte enhancer factor 2D)
- SRRM2 (serine/arginine repetitive matrix 2)
- ANP32E (acidic nuclear phosphoprotein 32 family member E)
- SEMA3C (semaphorin 3C)
- COPA (coat protein complex I subunit alpha)
- PLCB4 (phospholipase C beta 4)
- NUP155 (nucleoporin 155)
- CALD1 (caldesmon 1)
- RICTOR (RPTOR independent companion of MTOR complex 2)
- NCKAP1 (NCK associated protein 1)
- CSNK1A1 (casein kinase 1 alpha 1)
- CENPF (centromere protein F)
- MELK (maternal embryonic leucine zipper kinase)
- BRWD1 (bromodomain and WD repeat domain containing 1)
- ROCK2 (Rho associated coiled-coil containing protein kinase 2)
- SIN3A (SIN3 transcription regulator family member A)
- ARID1A (AT-rich interaction domain 1A)
- BBX (BBX high mobility group box domain containing)
- ATXN2 (ataxin 2)
- MAP3K14 (mitogen-activated protein kinase kinase kinase 14)
- IGF2 (insulin like growth factor 2)
- IPO7 (importin 7)
- RUSC2 (RUN and SH3 domain containing 2)
- NPM1 (nucleophosmin 1)
- DIS3L2 (DIS3 like 3'-5' exoribonuclease 2)
- YES1 (YES proto-oncogene 1, Src family tyrosine kinase)
- ARHGEF11 (Rho guanine nucleotide exchange factor 11)
- ADAM9 (ADAM metallopeptidase domain 9)
- FAM168A (family with sequence similarity 168 member A)
- CRIM1 (cysteine rich transmembrane BMP regulator 1)
- GSK3B (glycogen synthase kinase 3 beta)
- AKT3 (AKT serine/threonine kinase 3)
- VMP1 (vacuole membrane protein 1)
- BCLAF1 (BCL2 associated transcription factor 1)
- UBA6 (ubiquitin like modifier activating enzyme 6)
- ANO6 (anoctamin 6)

Decreased expression (100):
GAPDH, AKAP12, HSPA5, TMSB10, ITPR2, PTMA, HSP90B1, PDE4D, RPL37A, TPT1, RPS8, VIM, AEBP2, MTHFD1L, THSD4, VCL, NCOA7, RPL12, IFI6, YBX3, RPL23, RPLP1, TANC2, RPL35A, PDE10A,
RPL37, RPL38, HNRNPA2B1, HMGA2, RPS19, SHANK2, RPS27A, NAP1L1, AFF3, RPL34, RPLP0, TAS2R14, PRH1, RYR3, YWHAB, FBXO11, INTS6, RPS24, RPS29, SCD, RPS27, CANX, RPS3, RPL31, RPL36,
WNT2B, HLA-B, RPS12, RACK1, GNAS, RPL26, FNDC3B, AHNAK, PRELID2, WWOX, CAVIN1, RPS21, PITPNC1, GNB1, MT2A, RPL19, ATG7, OSMR, RIMS2, RPL11, RPS6, RPLP2, FMNL2, S100A10, RPL36A,
IER3, RPL5, FTL, ZSWIM6, PDLIM5, S100A6, DNAJA1, NHS, MORF4L2, MDGA2, RPL7A, MCL1, EIF4G3, RPS15, TRA2A, RPL30, KPNB1, MYL12A, ENOSF1, RAB1A, MBD5, NEK10, PARP14, RPS17, ANKS1B
